Set: Prestwick-972-6511
Species: Homo sapiens
Database: Harmonizome dataset CMAP Signatures of Differentially Expressed Genes for Small Molecules
Set type: small molecule perturbation
Association: gene-small molecule associations by differential expression of gene following small molecule perturbation
Measurement: gene expression by microarray

Increased expression (99):
- TSPAN9 (tetraspanin 9)
- MYO7A (myosin VIIA)
- KRT83 (keratin 83)
- ZNF551 (zinc finger protein 551)
- DGAT1 (diacylglycerol O-acyltransferase 1)
- IFNA6 (interferon alpha 6)
- GTPBP1 (GTP binding protein 1)
- SIT1 (signaling threshold regulating transmembrane adaptor 1)
- AHNAK2 (AHNAK nucleoprotein 2)
- AMPH (amphiphysin)
- C19orf73 (chromosome 19 open reading frame 73)
- CRIP1 (cysteine rich protein 1)
- MST1 (macrophage stimulating 1)
- TRIM10 (tripartite motif containing 10)
- RBFA (ribosome binding factor A)
- MTRF1L (mitochondrial translation release factor 1 like)
- CD8B (CD8 subunit beta)
- MAP2K2 (mitogen-activated protein kinase kinase 2)
- DNAJB12 (DnaJ heat shock protein family (Hsp40) member B12)
- RBM12B (RNA binding motif protein 12B)
- DESI2 (desumoylating isopeptidase 2)
- TAF6L (TATA-box binding protein associated factor 6 like)
- SCN11A (sodium voltage-gated channel alpha subunit 11)
- ALS2CL (ALS2 C-terminal like)
- UGT2B17 (UDP glucuronosyltransferase family 2 member B17)
- AQP3 (aquaporin 3 (Gill blood group))
- KCNJ15 (potassium inwardly rectifying channel subfamily J member 15)
- TLE4 (TLE family member 4, transcriptional corepressor)
- REC8 (REC8 meiotic cohesin complex component)
- CHRND (cholinergic receptor nicotinic delta subunit)
- EFNA3 (ephrin A3)
- CDKAL1 (CDKAL1 threonylcarbamoyladenosine tRNA methylthiotransferase)
- SPTLC3 (serine palmitoyltransferase long chain base subunit 3)
- RELB (RELB proto-oncogene, NF-kB subunit)
- CD34 (CD34 molecule)
- CHRNA2 (cholinergic receptor nicotinic alpha 2 subunit)
- NFX1 (nuclear transcription factor, X-box binding 1)
- IRS4 (insulin receptor substrate 4)
- NRIP3 (nuclear receptor interacting protein 3)
- ICA1 (islet cell autoantigen 1)
- GNAQ (G protein subunit alpha q)
- ERN2 (endoplasmic reticulum to nucleus signaling 2)
- MYCNOS (MYCN opposite strand)
- TRBC1 (T cell receptor beta constant 1)
- PTCRA (pre T cell antigen receptor alpha)
- PDK2 (pyruvate dehydrogenase kinase 2)
- SPATA1 (spermatogenesis associated 1)
- KMT5A (lysine methyltransferase 5A)
- APOM (apolipoprotein M)
- H3C6 (H3 clustered histone 6)
- SAFB (scaffold attachment factor B)
- PRKCI (protein kinase C iota)
- G3BP1 (G3BP stress granule assembly factor 1)
- PCNX2 (pecanex 2)
- CEACAM5 (CEA cell adhesion molecule 5)
- GLUL (glutamate-ammonia ligase)
- KIF5A (kinesin family member 5A)
- APOA1 (apolipoprotein A1)
- ALPG (alkaline phosphatase, germ cell)
- TREX1 (three prime repair exonuclease 1)
- STX3 (syntaxin 3)
- FBXW10B (F-box and WD repeat domain containing 10B)
- PRB1 (proline rich protein BstNI subfamily 1)
- ASPH (aspartate beta-hydroxylase)
- ARHGAP35 (Rho GTPase activating protein 35)
- PLXNA2 (plexin A2)
- TRAPPC9 (trafficking protein particle complex subunit 9)
- ABI3BP (ABI family member 3 binding protein)
- PPP1R14D (protein phosphatase 1 regulatory inhibitor subunit 14D)
- PLEKHB1 (pleckstrin homology domain containing B1)
- LMF2 (lipase maturation factor 2)
- CLIC2 (CLIC family member 2)
- C2 (complement C2)
- BCKDHB (branched chain keto acid dehydrogenase E1 subunit beta)
- DEFA4 (defensin alpha 4)
- PMEL (premelanosome protein)
- TRPM3 (transient receptor potential cation channel subfamily M member 3)
- ZNF614 (zinc finger protein 614)
- AK1 (adenylate kinase 1)
- CYP2W1 (cytochrome P450 family 2 subfamily W member 1)
- GPER1 (G protein-coupled estrogen receptor 1)
- ALDH1L1 (aldehyde dehydrogenase 1 family member L1)
- PLCD1 (phospholipase C delta 1)
- AKAP5 (A-kinase anchoring protein 5)
- PPIL2 (peptidylprolyl isomerase like 2)
- PEG3 (paternally expressed 3)
- PTGIS (prostaglandin I2 synthase)
- TLE1 (TLE family member 1, transcriptional corepressor)
- SLC24A3 (solute carrier family 24 member 3)
- ANKZF1 (ankyrin repeat and zinc finger peptidyl tRNA hydrolase 1)
- TRPM2 (transient receptor potential cation channel subfamily M member 2)
- SH2D2A (SH2 domain containing 2A)
- CRABP1 (cellular retinoic acid binding protein 1)
- THPO (thrombopoietin)
- AFAP1 (actin filament associated protein 1)
- RGS12 (regulator of G protein signaling 12)
- REM1 (RRAD and GEM like GTPase 1)
- CES3 (carboxylesterase 3)
- ADAM15 (ADAM metallopeptidase domain 15)

Decreased expression (100):
- ADM (adrenomedullin)
- AHDC1 (AT-hook DNA binding motif containing 1)
- ALOX12P2 (arachidonate 12-lipoxygenase pseudogene 2)
- ARHGAP24 (Rho GTPase activating protein 24)
- BAHCC1 (BAH domain and coiled-coil containing 1)
- BBS7 (Bardet-Biedl syndrome 7)
- BIRC7 (baculoviral IAP repeat containing 7)
- BMP15 (bone morphogenetic protein 15)
- BRAF (B-Raf proto-oncogene, serine/threonine kinase)
- C11orf68 (chromosome 11 open reading frame 68)
- C1QTNF3 (C1q and TNF related 3)
- CAPN15 (calpain 15)
- CASD1 (CAS1 domain sialic acid O acetyltransferase 1)
- CCNL2 (cyclin L2)
- CCP110 (centriolar coiled-coil protein 110)
- CDON (cell adhesion associated, oncogene regulated)
- CEP170B (centrosomal protein 170B)
- CHST10 (carbohydrate sulfotransferase 10)
- CHST8 (carbohydrate sulfotransferase 8)
- CLCF1 (cardiotrophin like cytokine factor 1)
- CLDND1 (claudin domain containing 1)
- CNN2 (calponin 2)
- CRELD1 (CRELD disulfide isomerase 1)
- DAPK3 (death associated protein kinase 3)
- DBR1 (debranching RNA lariats 1)
- DCAF17 (DDB1 and CUL4 associated factor 17)
- DNAJB2 (DnaJ heat shock protein family (Hsp40) member B2)
- DYSF (dysferlin)
- EMID1 (EMI domain containing 1)
- EXD3 (exonuclease 3'-5' domain containing 3)
- FAM110B (family with sequence similarity 110 member B)
- FBRS (fibrosin)
- FDXR (ferredoxin reductase)
- FOXRED2 (FAD dependent oxidoreductase domain containing 2)
- FURIN (furin, paired basic amino acid cleaving enzyme)
- GPR3 (G protein-coupled receptor 3)
- GRPR (gastrin releasing peptide receptor)
- GSTT1 (glutathione S-transferase theta 1)
- GTF2A1 (general transcription factor IIA subunit 1)
- H1-0 (H1.0 linker histone)
- H2AC13 (H2A clustered histone 13)
- HAMP (hepcidin antimicrobial peptide)
- HNRNPA3P1 (heterogeneous nuclear ribonucleoprotein A3 pseudogene 1)
- IGFBP6 (insulin like growth factor binding protein 6)
- IL4R (interleukin 4 receptor)
- ITGA3 (integrin subunit alpha 3)
- JMJD4 (jumonji domain containing 4)
- KCNN4 (potassium calcium-activated channel subfamily N member 4)
- KDM8 (lysine demethylase 8 (putative))
- LCP1 (lymphocyte cytosolic protein 1)
- LINC00115 (long independently transcribed non-coding RNA 115)
- LLPH (LLP homolog, long-term synaptic facilitation factor)
- LMTK1 (lemur tail kinase 1)
- LOC729164
- LRRC61 (leucine rich repeat containing 61)
- LTBP2 (latent transforming growth factor beta binding protein 2)
- LZTFL1 (leucine zipper transcription factor like 1)
- MBTD1 (mbt domain containing 1)
- MCC (MCC regulator of Wnt signaling pathway)
- MTERF4 (mitochondrial transcription termination factor 4)
- MUC3A (mucin 3A, cell surface associated)
- NDE1 (nudE neurodevelopment protein 1)
- NDST2 (N-deacetylase and N-sulfotransferase 2)
- NES (nestin)
- NR1H3 (nuclear receptor subfamily 1 group H member 3)
- PARP16 (poly(ADP-ribose) polymerase family member 16)
- PCBP4 (poly(rC) binding protein 4)
- PDE6B (phosphodiesterase 6B)
- PIM2 (Pim-2 proto-oncogene, serine/threonine kinase)
- PLD3 (phospholipase D family member 3)
- POTEKP (POTE ankyrin domain family member K, pseudogene)
- PTCD2 (pentatricopeptide repeat domain 2)
- RAC3 (Rac family small GTPase 3)
- RHBG (Rh family B glycoprotein)
- RNPEPL1 (arginyl aminopeptidase like 1)
- SKIC2 (SKI2 subunit of superkiller complex)
- SMPDL3B (sphingomyelin phosphodiesterase acid like 3B)
- STAG3 (STAG3 cohesin complex component)
- STIM1 (stromal interaction molecule 1)
- STK16 (serine/threonine kinase 16)
- SYNC (syncoilin, intermediate filament protein)
- TAOK1 (TAO kinase 1)
- TCHH (trichohyalin)
- TET3 (tet methylcytosine dioxygenase 3)
- TFF2 (trefoil factor 2)
- TGFB1I1 (transforming growth factor beta 1 induced transcript 1)
- TMEM120B (transmembrane protein 120B)
- TRPV1 (transient receptor potential cation channel subfamily V member 1)
- TSPYL2 (TSPY like 2)
- USP5 (ubiquitin specific peptidase 5)
- VIM (vimentin)
- VLDLR (very low density lipoprotein receptor)
- VWA1 (von Willebrand factor A domain containing 1)
- WDR4 (WDR4 tRNA N7-guanosine methyltransferase non-catalytic subunit)
- WNT10B (Wnt family member 10B)
- ZC3H12A (zinc finger CCCH-type containing 12A)
- ZNF16 (zinc finger protein 16)
- ZNF442 (zinc finger protein 442)
- ZNF665 (zinc finger protein 665)
- ZNF696 (zinc finger protein 696)
